# BRD-K13566078_BMS-345541_BT20_3_h_1.11_um

Organism: Homo sapiens
Source: Harmonizome dataset LINCS L1000 CMAP Signatures of Differentially Expressed Genes for Small Molecules
Set type: small molecule perturbation
Association: gene-small molecule associations by differential expression of gene following small molecule perturbation
Measurement: gene expression by L1000 assay

Increased expression (31):
CD24 LGALS3BP AQP9 S100A12 ARHGAP29 ARG1 ZMYND8 CKB OAT ECHS1 SOX4 UCHL1 KLF6 ORM1 MAOB EREG 1060P11.3 PTN NR2F1 SERPINA1 MMP9 HP TACSTD2 IGL MME
MTF2 MPO ATP6V1D GSTP1 CDH1 LRRC17

Decreased expression (16):
ABHD4, ANK3, AQP3, CEMIP, EMX2, FCGBP, FEZ1, HOPX, MFAP5, NRCAM, PDZD2, PTGIS, S100A8, SCRG1, SLC39A8, TFAP2A
